Silenced gene: AP3M1
Species: Homo sapiens
Database: CM4AI KOLF21J CRISPRi Gene Perturbation Atlas, Harmonizome

Up-regulated genes (277):
AATF ABRA ACKR1 ACVRL1 ACY3 ADAMTSL2 ADAMTSL5 ADGB AGER AIPL1 AKR1C2 ALAS2 ALOXE3 ANKRD36 ANKRD50 ANXA10 APOL1 ARGFX ARL8A ARMC3 ASB12 ASGR2 ASIC3 B4GALNT2 BAP1
BCL2L15 BRMS1L BTD C11orf68 C17orf67 C3AR1 CA6 CACNA2D4 CBY2 CCDC83 CCR4 CD300LF CD3G CD46 CD68 CD8B2 CD93 CDC20B CDH5 CDO1 CFAP45 CFAP57 CHIT1 CIDEC CLCA2
CLDN22 CLDN5 CLDN9 CLEC12A CLEC14A CLEC4G CNOT11 COL19A1 COL6A5 COL9A2 CSF1R CSNK2A2IP CUL4B CX3CR1 CYP2B6 CYP4F12 DDN DHRS9 DLL4 DMRTC1B DNAAF8 DNASE1L2 DNMT3L DRC7 DRGX
DSTN DUOX2 DYNAP DYNC1I1 EBF2 EDDM3A EFCAB8 EFNA4 EIF3G ELSPBP1 EPCIP ERAS EREG ERP29 ETV3L EVPL EYA2 FAIM2 FAM161B FAM3C FBXO47 FCGR2B FIP1L1 FLRT3 FOXA1
FUT5 FXYD3 GAD1 GALNTL5 GCSH GFAP GFRA3 GIMAP4 GMFG GNAT2 GOLGA6B GPR12 GPR179 GPR35 GREB1L GTF2E1 GUCY1A1 GZMM H2BC12L H3C14 HAND1 HBA2 HDX HGD HHATL
HMSD HRG HRH1 IFT54 IKZF3 IL17D IL36R IPO9 ISLR2 JADE1 KCNE1 KCNN4 KL KLF2 KLHL35 LANCL3 LCN15 LDLRAD1 LGALS4 LOC124903372 LRIG3 LRIT3 LRP3 LRRC72 LYL1
MAB21L1 MAGEA10 MAGEB1 MAP1LC3C MC5R MCHR2 MINDY4B MOGAT3 MS4A13 MS4A14 MS4A15 MS4A5 MYL12B MYOM3 MYOT NAB1 NACA2 NANOS3 NCS1 NLRP14 NLRP6 NOAZFP NOL4 NPAP1 NPFFR1
NPIPB8 NPR3 NTRK2 NUTM2A ODAPH OR2A1 OR52N4 OSM OXGR1 PALMD PARP3 PARP9 PAX2 PCDHB8 PER3 PFDN1 PGA5 PGAP1 PKP2 PLA2G6 PNPLA1 POLR1E PPP1R2B PPP4C PREB
PROX2 PTPN7 PUS7 PXDC1 RAB4A RBM34 REELD1 RGPD2 RIPPLY2 RNF224 RNGTT RSPH10B2 RUFY4 SBK3 SCN3A SCNN1B SEPTIN11 SERF1A SERPINB3 SERTM1 SGCA SHARPIN SHC3 SHISA2 SIX1
SLC22A16 SLC26A1 SLC28A2 SLC35G6 SLC36A3 SLC47A2 SLC5A1 SLC6A17 SLC6A6 SMIM8 SMLR1 SPATA46 SRPX2 SSTR1 ST8SIA1 STMND1 STRC SULT6B1 TAF7 TBC1D10C TBL3 TEX13B TEX35 THBD THRA
THSD8 TIMM29 TJAP1 TREX2 TRIM60 TSPAN19 TTC16 TUBA3E TUBA8 TUSC2 UBE2L5 UCP3 USP32 VIT VMO1 WEE2 WFDC9 WNT16 WNT7B XCL1 ZMYND10 ZNF503 ZNF575 ZNF627 ZNF677
ZPBP ZSCAN4
